# CRCGN015_MCF10A.WT.HP_24H:M01

Organism: Homo sapiens
Source: Harmonizome dataset Carcinogenome Chemical Perturbation Carcinogenicity Signatures
Set type: small molecule perturbation
Association: gene-small molecule perturbation associations by differential expression of gene following small molecule perturbation
Measurement: gene expression by L1000 assay

nitromethane 99.8 um perturbation at 24 h in MCF10A.WT.HP (Carcinogenome)

Increased expression (52):
NR3C1, CXCR4, DYRK3, CIAO3, WFS1, TGFBR2, CHEK1, PMAIP1, RPP38, TLCD3A, MNAT1, EIF1AY, ANKRD10, ZFY, KDM5D, IGHMBP2, TASOR2, UTY, DDX3Y, WIF1, PTK2, MIS18BP1, GAB2, MCM10, SDHAF3,
NAPG, GFOD1, GNG11, CCSER2, SLC25A32, DPY19L1, UIMC1, PACSIN3, TRMO, ZNF23, SLC75A1, TMEM268, NAT10, EGLN1, GADD45A, REV3L, SLC25A13, AREL1, KPNA3, LGMN, SRC, ZNF706, NOC3L, TBPL1, VOPP1,
IFNG, SNAPC1

Decreased expression (64):
- RNF167 (ring finger protein 167)
- TRAPPC3 (trafficking protein particle complex subunit 3)
- HAT1 (histone acetyltransferase 1)
- PPIC (peptidylprolyl isomerase C)
- DNM1L (dynamin 1L)
- MRPS15 (mitochondrial ribosomal protein S15)
- SMC1A (structural maintenance of chromosomes 1A)
- MSN (moesin)
- PRKACB (protein kinase cAMP-activated catalytic subunit beta)
- QPRT (quinolinate phosphoribosyltransferase)
- SLC35F2 (solute carrier family 35 member F2)
- YARS2 (tyrosyl-tRNA synthetase 2)
- BPHL (biphenyl hydrolase like)
- KDM5C (lysine demethylase 5C)
- PMM2 (phosphomannomutase 2)
- HERC3 (HECT and RLD domain containing E3 ubiquitin protein ligase 3)
- PDIA3 (protein disulfide isomerase family A member 3)
- STXBP2 (syntaxin binding protein 2)
- ECHDC2 (enoyl-CoA hydratase domain containing 2)
- PIK3C2B (phosphatidylinositol-4-phosphate 3-kinase catalytic subunit type 2 beta)
- NUSAP1 (nucleolar and spindle associated protein 1)
- UBA1 (ubiquitin like modifier activating enzyme 1)
- RNF146 (ring finger protein 146)
- DOK2 (docking protein 2)
- TRIM66 (tripartite motif containing 66)
- CNTN1 (contactin 1)
- HERC2 (HECT and RLD domain containing E3 ubiquitin protein ligase 2)
- PPFIBP2 (PPFIB scaffold protein 2)
- LYPD1 (LY6/PLAUR domain containing 1)
- ZRSR2 (zinc finger CCCH-type, RNA binding motif and serine/arginine rich 2)
- USP48 (ubiquitin specific peptidase 48)
- MYO1F (myosin IF)
- USP9X (ubiquitin specific peptidase 9 X-linked)
- LGALSL (galectin like)
- FAH (fumarylacetoacetate hydrolase)
- HDAC1 (histone deacetylase 1)
- TTC38 (tetratricopeptide repeat domain 38)
- TUFT1 (tuftelin 1)
- AKIRIN1 (akirin 1)
- FAIM (Fas apoptotic inhibitory molecule)
- PGLS (6-phosphogluconolactonase)
- CCNDBP1 (cyclin D1 binding protein 1)
- PRR13 (proline rich 13)
- VAMP8 (vesicle associated membrane protein 8)
- ISG15 (ISG15 ubiquitin like modifier)
- RNF2 (ring finger protein 2)
- ZNF562 (zinc finger protein 562)
- DENND1A (DENN domain containing 1A)
- LOC124905557 (eukaryotic translation initiation factor 1A, X-chromosomal)
- SPI1 (Spi-1 proto-oncogene)
- SETMAR (SET and mariner transposase domain methyltransferase)
- LMBR1L (limb development membrane protein 1 like)
- ZNF93 (zinc finger protein 93)
- MAVS (mitochondrial antiviral signaling protein)
- TSTD1 (thiosulfate sulfurtransferase like domain containing 1)
- C1QBP (complement C1q binding protein)
- EFNA3 (ephrin A3)
- PMS2 (PMS1 homolog 2, mismatch repair system component)
- CDK5 (cyclin dependent kinase 5)
- NDUFB11 (NADH:ubiquinone oxidoreductase subunit B11)
- APEH (acylaminoacyl-peptide hydrolase)
- RRM2 (ribonucleotide reductase regulatory subunit M2)
- TRNAU1AP (tRNA selenocysteine 1 associated protein 1)
- ZNF217 (zinc finger protein 217)
